Gene set: Tanshinone Inhibit Hematopoiesis Repressing GSE155572 1
Species: Homo sapiens
Database: Enrichr library RNAseq Automatic GEO Signatures Human
Study: GSE155572
Set type: genes differentially expressed between conditions of a GEO RNA-seq study

Up-regulated or higher (250):
AKIRIN1, TRDC, MPZ, MMP9, BIRC3, H2AC12, STAB1, MAP7D2, MZT1, UPB1, FBXO5, RAB18, DNAJC3, LEKR1, H1-2, YPEL3, C11orf65, FAM114A1, MOK, MST1, CD52, GBP2, TFG, NUF2, LGALS3,
ICAM1, YPEL4, MMP25, CCL2, OR52B3P, SEPTIN1, SEC61A1, IL32, RPL7P9, ITGB7, NAT16, NCR3, MAGED2, IRF7, AURKA, PSMC4, GPAT3, HLA-DPB1, ZNF143, C1QC, HJURP, ADAMTS7, DNAJA1, APLNR, MELK,
CDKN2D, TICAM2, COL7A1, CDC25C, POU5F1P6, CNTFR, ANKDD1A, SIGLEC12, AURKB, NQO2, PGD, FUCA1, ME1, SACK1A, MPZL3, ARRDC3, SIGLEC5, GTF2E2, TMC6, CRELD2, BTG2, SPACDR, MANF, RP11-500M8.7, MSMO1,
JAM3, BSCL2, SH2D2A, GPHRB, MAFF, CD163L1, LRTM2, GNGT2, EEPD1, CARD19, PADI4, CTD-2545M3.6, ERP44, SPOCK1, LPAR6, G6PD, H3C7, MST1L, HLA-V, PIM3, SHC1, FKBP9, TBC1D10C, NQO1, UBE2S,
NFKBIA, JAML, CSF2RB, CNR2, COL16A1, GMPPA, TMEM41B, CYP1B1, ATP2B3, CGAS, CYP1A1, RAET1K, PTPRJ, KRT86, STIP1, TXNRD1, LY9, SRRT, RPL3P4, CTAG1B, SIAE, IPCEF1, EBP, ITGA2B, NHLH1,
RARS1, PIR, TCP10L, HSPA5, KPNA2, TIPARP, SMAD9, NCF4, TBC1D23, ITGAX, LPCAT1, MMP14, NOL3, DNAJC25, FLT4, CHI3L1, RP11-552F3.12, PDIA4, HSP90B1, TGM5, LY96, MORF4L2, TINCR, HPCAL1, GIPR,
PSPC1, TRAC, PIM1, PDIA3, COG3, AC108463.2, ATP6V1C2, GALE, MLLT11, RP11-134F2.8, TM2D1, TMIGD3, NFKB2, MBOAT7, RPS6KA1, SPC25, C2CD2L, CAMK1, H2AC6, NCF1, CDCA2, DIAPH3, KRT79, TIE1, PYROXD1,
AC010970.2, ATF7IP2, SYVN1, H2BC4, THBS1, CDRT4, RRM2, CENPS, PANX2, SLC43A2, SPATC1L, PRSS36, HDC, CCNB1, TGFB1, CYP21A2, CTSW, PKM, PLEKHA4, RBCK1, UTP18, MGST1, NEK2, ECM1, C1QA,
PNKP, CXCL8, CDK2AP2, AC243687.1, KLHL25, DNAJB11, CTD-2575K13.6, SRP19, TNFRSF12A, RPL23AP21, SPART, RASAL1, ABCB6, TNFRSF25, BORA, ADORA3, AMZ1, CACNA2D4, TSLIG3C, CTD-3074O7.11, SLC20A1, TUBB3, CCNA2, AC083899.3, RP11-437B10.1,
ANPEP, LONRF1, RP11-465B22.3, MST1P2, TSC22D3, KRT81, STXBP2, GNAL, LAT, GOSR2, HSD17B7P2, SERPINE1, CCDC88B, KDELR3, LPXN, PHLDA1, DHPS, GPATCH2, SLC38A10, UBA3, GCNA, GSR, GBE1, CLK3, GOLT1B

Down-regulated or lower (250):
ABTB3, RP11-15K19.2, MAPK7, DAGLA, DEFA4, CCDC8, AL513122.2, TMEM150A, ZNF211, H6PD, RP11-540D14.8, NREP, MYB, ACE, GIGYF1, ATP1A3, VGLL4, ZNF629, RET, MPO, CARF, ZNF664, PSKH1, JADE3, SLC1A3,
GOLGA8F, H3P6, GRAMD1C, MED1, TSPAN32, LRRC39, RP11-32B5.1, RP11-108K14.8, MBLAC2, UBIAD1, LPL, DACH1, MS4A14, JPH2, FLT3, GFI1, SRRM4, FAM86EP, AC068279.3, TMEM266, NKAPP1, ATP5MF-PTCD1, LTBP4, UNC5CL, RDH5,
MAP3K1, SETD1B, RP11-458D21.5, SCNN1D, MYC, PPM1J, PCNX4, PODXL, ATP12A, TANGO6, CIDEB, AP003419.11, CTB-133G6.1, LPIN2, VLDLR, HOXC4, SYNPO, NDUFC2-KCTD14, ZNF607, TMEM201, PRRT4, INTS4P2, ITGA7, ZFTA, IL6R,
DAB2IP, PFN1P8, ART3, LEAP2, CTSG, SLC16A2, CTD-2207O23.3, FAM47E-STBD1, FBXL14, BCL2L11, DHRS12, MROH7-TTC4, ZBTB12, ANO7L1, MFAP4, SOWAHD, PAIP2B, SYNM, B4GALT6, GAPDHS, TSPOAP1, TLR9, RHOU, CRAT, C6orf89,
AQP3, AKAP17BP, PMS2, ZNF670, ADGRB2, LRP4, HOXA13, RASGRP4, THSD7A, AXIN2, RNF214, MYD88, BRI3BP, RP11-1415C14.4, TESMIN, TM4SF19-DYNLT2B, HGF, NECTIN1, ADAMTS15, RP13-33H18.1, NPTXR, ZNF512B, AC090094.1, AGAP7P, ICAM5,
HERC2P7, PTPRU, RAB6C-AS1, CAMKV, MS4A7, GDAP1, ASNSP3, TUBA5P, CAMK1D, APBB1IP, ZNF561, DUSP3, NXN, SRGAP3, RGL4, LILRA2, HAL, ATXN7L1, ZFP36L2, ZNF396, AUTS2, TMEM102, PIK3R6, SORL1, DAG1,
MAP3K15, ADPRHL1, NUDT18, GRAMD1B, SLC22A15, TTYH2, SLC7A8, BAHCC1, ABI3BP, NANOS1, EEIG1, HAS3, SYNGR1, ETV3, STMN3, PMS2P6, ADGRA2, ZEB2, IGSF3, BBS2, TMPRSS13, FGFR1, SLC26A7, RAB6B, STXBP1,
SERPINB10, TMEM72, AK7, PM20D2, CFAP44, PRKAR2B, CYREN, PRKAA1, SCARB2, MCFD2P1, SLC38A7, MTG2, NBPF17P, TERT, SLC7A2, HFE, GXYLT2, SORBS1, AK5, BRME1, CPSF7, FBXO41, NFAM1, ACSS3, SLC9A5,
XPC, ZNF558, HK2, EPHB4, PLAGL2, PGBD5, DEPDC7, CNOT12, C5, GPATCH8, HARBI1, RPRD2, PYHIN1, KCNRG, WDR82, ITGA4, PLD4, CH17-260O16.1, ZNF320, CTDSP2, COL2A1, NPM2, FUT5, RP11-697E2.6, SLC27A4,
MBTD1, NCAM1, MICALL1, GPR161, RP5-862P8.2, AOAH, ACKR4, NR3C1, CPSF1P1, MAST1, CCNO, MIR1915HG, ZNF551, GBA1LP, PAFAH2, RP11-366M4.11, ZNF624, MYO1H, AFF2, RP11-903H12.5, SDAD1P1, SLC68A1, ADTRP, ZNF765, EPX
